Organism: Homo sapiens
Source: Harmonizome dataset Tahoe Therapeutics Tahoe 100M Perturbation Atlas
Set type: drug perturbation
Association: gene-drug perturbation associations by differential expression of gene following drug perturbation
Measurement: gene expression by RNA-seq

Increased expression (100):
HSP90AA1, AHNAK, HSP90AB1, MYH9, ASPH, ACTG1, HSPA8, ENO1, NPM1, ALCAM, ITPR3, HIVEP2, POTEF, INTS6, AEBP2, LOC102724023, APP, MYL6, MACROD2, PPP1R15A, RPL3, DNAJC5, N4BP2L2, KRT86, NRIP1,
SET, PCSK5, SVIL, PLEC, ZSWIM6, RAD51B, FLNA, ZBTB20, ABTB2, SFPQ, WWC1, GOLGB1, SMAD3, NEDD4L, BNIP3, PRELID2, HNRNPU, ANXA3, PSD3, EPB41L2, ADAM32, MACF1, BBS9, UACA, MPRIP,
EEF2, RBPMS, CFAP44, NCEH1, RPL14, IMMP2L, AHNAK2, WWOX, MYOF, CCDC138, HNRNPA2B1, OGDH, MYEOV, ERC1, OSBPL10, RPL4, DOCK1, MKI67, DYNC1H1, ZNF638, CMTM7, ATXN1, PATJ, SRRM2, DIAPH1,
SPTAN1, PMEPA1, LAMC2, SPATA13, EIF3A, AGAP1, SUMF1, DNAJA1, RERE, AATF, HERC4, ZNF146, RFC3, ANKRD36, UBAP2, PTPRK, UBASH3B, TXK, NAALADL2, APLP2, MTHFD2L, SHISA5, SH3KBP1, SYNE2, HSPD1

Decreased expression (100):
GAPDH NDRG1 FTL MT2A IGFBP3 DCBLD2 RPS6 ERO1A HSP90B1 TMSB10 CCND1 HMGA1 ZNF292 HSPA5 RPL35A P4HA1 FNDC3B GBE1 SBF2 NUCKS1 PABPC1 WDR45B CDCP1 S100A10 RPS19
RPL32 UPP1 KMT2E AP2B1 PDIA3 EGR1 HELZ B2M TNFRSF10B RPL28 GPRC5A RNF145 GOLGA4 TXNRD1 UGCG TPM4 ANXA2 RPS11 SETD5 TPT1 RLF SNX9 RTN4 MAP3K2 RPLP1
S100A9 JMJD1C SMC4 FHIP1A TBL1XR1 TOP2A SLC25A36 VEZT NF1 PGK1 RPL12 RBPJ S100A6 RPS5 NPEPPS RPL8 RPL19 LMAN1 KDM3A FBXL2 TUBB PTBP3 TPD52 RPL34 H1-0
GNAS RPLP0 NUP58 RPLP2 SFXN1 TUBA1B WASF2 TFG RPS24 RPS23 DDX17 PTK2 UBE2E2 RPS15 VDAC1 RPL35 MINDY2 RAB7A PPP2R2A MAP4 SREBF2 RPS14 CLINT1 RNMT FAM168B

Gene list: ETC-206_HEC-1-A
ETC-206 perturbation in HEC-1-A cell line (Tahoe Therapeutics)
